Organism: Mus musculus
Source: Enrichr library RummaGEO DrugPerturbations 2025
Set type: genes differentially expressed after treatment with a drug or compound
Resource: https://rummageo.com/

Up-regulated or higher (52):
- Aasdh (aminoadipate-semialdehyde dehydrogenase)
- Bend5 (BEN domain containing 5)
- Bnc2 (basonuclin zinc finger protein 2)
- Ccdc134 (coiled-coil domain containing 134)
- Ccdc196 (coiled-coil domain containing 196)
- Ccnl2 (cyclin L2)
- Cgn (cingulin)
- Cntrl (centriolin)
- Col15a1 (collagen, type XV, alpha 1)
- Csrnp3 (cysteine-serine-rich nuclear protein 3)
- Dlg5 (discs large MAGUK scaffold protein 5)
- Exosc10 (exosome component 10)
- Gadl1 (glutamate decarboxylase-like 1)
- Grid1 (glutamate receptor, ionotropic, delta 1)
- H3c13 (H3 clustered histone 13)
- Josd2 (Josephin domain containing 2)
- Katnal2 (katanin p60 subunit A-like 2)
- Mettl16 (methyltransferase 16, N6-methyladenosine)
- Mrps27 (mitochondrial ribosomal protein S27)
- Mxd3 (Max dimerization protein 3)
- Nat10 (N-acetyltransferase 10)
- Nt5e (5' nucleotidase, ecto)
- Parp2 (poly (ADP-ribose) polymerase family, member 2)
- Patl2 (protein associated with topoisomerase II homolog 2 (yeast))
- Pdlim1 (PDZ and LIM domain 1 (elfin))
- Pdzd11 (PDZ domain containing 11)
- Pick1 (protein interacting with C kinase 1)
- Pnma2 (paraneoplastic antigen MA2)
- Rgl2 (ral guanine nucleotide dissociation stimulator-like 2)
- Rprd1a (regulation of nuclear pre-mRNA domain containing 1A)
- Rsrp1 (arginine/serine rich protein 1)
- Samd15 (sterile alpha motif domain containing 15)
- Sema4f (sema domain, immunoglobulin domain (Ig), TM domain, and short cytoplasmic domain)
- Shd (src homology 2 domain-containing transforming protein D)
- Smim41 (small integral membrane protein 41)
- Spag16 (sperm associated antigen 16)
- Spns2 (SPNS lysolipid transporter 2, sphingosine-1-phosphate)
- Taf9 (TATA-box binding protein associated factor 9)
- Tcf23 (transcription factor 23)
- Thop1 (thimet oligopeptidase 1)
- Timp4 (tissue inhibitor of metalloproteinase 4)
- Tlcd2 (TLC domain containing 2)
- Tmem69 (transmembrane protein 69)
- Traf7 (TNF receptor-associated factor 7)
- Trafd1 (TRAF type zinc finger domain containing 1)
- Trub2 (TruB pseudouridine (psi) synthase family member 2)
- Ttc5 (tetratricopeptide repeat domain 5)
- Tubgcp5 (tubulin, gamma complex component 5)
- Unk (unkempt family zinc finger)
- Wdr47 (WD repeat domain 47)
- Zfp382 (zinc finger protein 382)
- Zfp513 (zinc finger protein 513)

Down-regulated or lower (40):
Alkbh8, Arhgdia, Bdh1, Btbd6, Caln1, Camk4, Cdc25a, Cfap119, Clu, Coq8b, Dnajb1, Efr3a, Eif5, F12, Fetub, Fgfr2, Gjb6, Glmp, Gpr26, Hacl2, Izumo1, Kcnt1, Kmt5a, Lcat, Morf4l1,
Napa, Oxa1l, Pbx1, Pdgfrl, Pir, Prcd, Prkce, Rtbdn, Ryk, Slc26a4, Slc35h1, Slc46a1, Slc6a2, Vtn, Wdr45

Gene list: GSE169155 1 V 7 ACETAMINOPHEN MOUSE
Study: GSE169155
